# CPC014 HCC515 6H-s1205-10.0

Organism: Homo sapiens
Source: Enrichr library LINCS L1000 Chem Pert
Set type: genes differentially expressed after treatment with a drug or compound
Resource: https://clue.io/

Up-regulated or higher (42):
- AGRN (agrin)
- ITSN1 (intersectin 1)
- TIMM44 (translocase of inner mitochondrial membrane 44)
- TIMELESS (timeless circadian regulator)
- SHTN1 (shootin 1)
- PDIA5 (protein disulfide isomerase family A member 5)
- FBXO24 (F-box protein 24)
- CD163 (CD163 molecule)
- ARHGAP11A (Rho GTPase activating protein 11A)
- IGF2R (insulin like growth factor 2 receptor)
- AMZ2 (archaelysin family metallopeptidase 2)
- ASPH (aspartate beta-hydroxylase)
- CROCCP3 (CROCC pseudogene 3)
- CACTIN (cactin, spliceosome C complex subunit)
- COLGALT2 (collagen beta(1-O)galactosyltransferase 2)
- PHC1 (polyhomeotic homolog 1)
- EID1 (EP300 interacting inhibitor of differentiation 1)
- KCNQ1 (potassium voltage-gated channel subfamily Q member 1)
- CPNE6 (copine 6)
- PDGFA (platelet derived growth factor subunit A)
- COX5A (cytochrome c oxidase subunit 5A)
- CCT8 (chaperonin containing TCP1 subunit 8)
- AGL (amylo-alpha-1,6-glucosidase and 4-alpha-glucanotransferase)
- TEDC2 (tubulin epsilon and delta complex 2)
- BCL6 (BCL6 transcription repressor)
- CBLL1 (Cbl proto-oncogene like 1)
- IFT81 (intraflagellar transport 81)
- TAF1D (TATA-box binding protein associated factor, RNA polymerase I subunit D)
- PTMA (prothymosin alpha)
- C2orf72 (chromosome 2 open reading frame 72)
- CDKN2D (cyclin dependent kinase inhibitor 2D)
- AKT1 (AKT serine/threonine kinase 1)
- HESX1 (HESX homeobox 1)
- PSD4 (pleckstrin and Sec7 domain containing 4)
- EPHA3 (EPH receptor A3)
- DLK2 (delta like non-canonical Notch ligand 2)
- ITGB4 (integrin subunit beta 4)
- NCK2 (NCK adaptor protein 2)
- IGFALS (insulin like growth factor binding protein acid labile subunit)
- AMT (aminomethyltransferase)
- LRTM1 (leucine rich repeat transmembrane protein 1)
- DRD1 (dopamine receptor D1)

Down-regulated or lower (147):
ADH5, AQP1, GJC2, OGFOD3, HROB, DMAC2L, SGCB, BNIP3L, PLXNA1, MELK, FAM149B1, CBR3, PRX, SMNDC1, CLDN7, ATG4B, BBS9, HOXA2, SH3BP5, ITGB3BP, CCN2, DNAI2, COX7A2, LPGAT1, DAXX,
CASP10, IL16, JMJD6, EGFR, GNA12, NNT, CHRNA5, HGD, KLHL21, CCL18, FBXL12, FKBP4, CD6, SYNE2, ANPEP, CYP3A43, ARID5B, CLDN11, PHGDH, CASKIN2, KIF14, HAND2, RAB3GAP1, KIF5C, COIL,
HCN2, AMACR, ANKRD10, ASMT, CYP27B1, ADAM22, AIPL1, GP2, FLOT1, EDA, DCLK2, AP1M2, AMDHD2, STK25, PHKB, FPGS, ADAM11, PPP1R14B, IGSF9B, GUCA1A, KHDC4, CEP83, FOXC2, CTRL, IPO9,
LIPA, P4HTM, CACNA1I, PAN2, CKB, PUM2, ADAM28, MNAT1, LSM14A, ICAM1, CALU, USP6NL, FCRL2, DYNLL1, AGK, EED, SOX11, GNAS, CALCA, AOC4P, ANGPTL2, FAM153A, RASA1, PSMC6, CHD8,
H4C5, ARG2, CYTH1, PUDP, FAIM, COPS7A, CNIH1, CCR9, AUP1, HDAC6, APLP2, GNPDA1, HLTF, JPT2, CSNK2A1, CA4, CD84, TRMT5, SLC25A14, DPYSL3, EPHX2, CCNL1, STAT5B, CCT8, FMNL1,
PPP1R7, CPSF1, BHLHE40, CYBB, HOMER2, GGA1, HLA-C, SYP, FGFR2, ATP2B4, ABCD2, DOC2B, FTCD, CHKB, ELAC1, CARMIL1, HLF, SPAG7, ADAMTS7, EIF2B1, ASMTL-AS1, DENND1C
